Organism: Mus musculus
Source: Enrichr library RNAseq Automatic GEO Signatures Mouse
Set type: genes differentially expressed between conditions of a GEO RNA-seq study

Up-regulated or higher (250):
Glipr2, Dlgap3, Tmem140, Ccl5, Ifi204, Rpia, Dbnl, Ifit1, Procr, Il3ra, Jpt1, Snrnp25, Cish, Il27, Ptgds, Gm4332, Flrt3, Spsb1, Rpl8, H2-Eb1, Znfx1, Tap1, Pdlim1, Dusp14, Tnfrsf1a,
Gnb4, Ifit3, Apol7c, Faah, Efnb2, Oasl1, Treml6, Zfp949, Sh3bp4, Ftl1, Gch1, Txn1, Usp18, Fcgr1, Serpinb9, Igtp, Mvp, Oas1a, Rps16, S100a10, Pkm, Taldo1, Calhm6, Gramd2b, Cdkn1a,
Trex1, Anxa2, Specc1, Psmb4, Wars1, Anxa7, Plin2, Nudt9, Prr13, Plcl2, H2-T22, Gyg1, Timp2, Cmpk2, Arhgdib, Ehd4, Trafd1, Fabp5, Ube2l6, Cited2, Cd63, Clic4, Mlkl, Nme2, Cd40,
Myd88, H2-K1, Fam241a, Serpina3g, Ogfrl1, Pnpla2, Lars2, Mx2, 1600014C10Rik, Fam177a2, Irf7, Wfs1, Mx1, Eno1, Ifitm3, Aida, Rsad2, Rasa4, Armcx6, Inpp5b, Lhx2, Gprc5a, Nmi, Ninj1, Slfn2,
Mgat1, Ifit1bl1, Id2, Rpl13, Tuba4a, Gm3052, Ubald2, Phf11a, Arid5a, Mov10, Rab29, Gbp2, Daxx, Upp1, Med28, Rpsa, Pfkp, Serpina3f, Adora2a, Oprd1, Csf1, Cdc42ep3, Hspe1, Rnf19b, Psmb9,
Aldh1b1, Ifi211, Snf8, Rps20, Fas, Plaat3, Ifih1, Fscn1, Actn1, Psmb6, Irf2, Gm10275, Nt5c3, Pcgf5, Gbp5, Eif6, Hsd17b11, Ifi205, Mxd1, Atf3, Psmd4, Chchd2, Dusp5, Dlgap4, Cirbp,
Glrx, Rnf157, Lima1, Ifi35, Tap2, Sqstm1, Cxcl1, Rps10, H2-T10, Snx2, Lgals3, Anxa4, Ifit3b, Csrp1, Hmox1, Rnh1, Rpl18a, Socs2, Myl6, Rpl28-ps1, Casp3, Acaa1a, Triobp, Fth1, Rtp4,
Trim26, Gm12250, Psmb10, Cxcl10, Ccr7, Rpl35, Epsti1, Gm9843, Plscr1, Rpl31-ps8, Stat4, Ramp3, Tubb2a, Pttg1, Adamts5, Isg20, Pgd, Pnp, Ca13, Naa20, Chmp4b, Stx11, Calm1, Slc22a23, GM15662,
Zbp1, Hspa1b, Flt4, Tnfsf10, Rnf115, Rps27l, Lsp1, Mrpl13, Vdac3, Psmb2, Mfge8, Rilpl1, B4galt5, Serpinb6b, Il1rn, Gtf2f1, Rps14, Chmp2a, Mpnd, Ppdpf, Psmb8, Bcl2l1, Gm6158, Bst2, Dnaja2,
Rpl6, Rpl32, Hspa1a, Cxcl11, Sertad3, Il15, Abtb2, Ifi27l2a, Gm6548, Isg15, Smim3, Pfkfb3, Trp53i11, Ogfr, Itpk1, Rps21, Sod1, Actb, Uqcrq, Pakap, Tgm2, Psme2, Selenow, Capg, Gbp3

Down-regulated or lower (250):
Acly Adamts10 Adcy7 Adgrg1 Adnp Ahnak Ankrd52 Apc Ash1l Atg2b Atp2b4 Atxn2l B230219D22Rik Bach2 Bcl7a Bcr Bex6 Bod1l Cacna1e Card11 Castor2 Cbl Ccdc88c Ccnyl1 Cd48
Cdh22 Cdh5 Cecr2 Cep295 Chd3 Chd6 Clcn4 Clec9a Clk1 Cmah Cramp1 Creb3l2 Crebzf Cse1l Cyp51 Dclre1c Ddx46 Dennd4a Dhcr24 Dhcr7 Dido1 Dkc1 Dntt Dop1a Dst
Ehf Eif2ak3 Eif4g1 Elovl6 Enpp4 Entpd7 Epha2 Ercc6 Ern1 Fam169a Fasn Fastkd1 Fcer2a Fn1 Fosb Foxj3 Foxn3 Fyn Gabpb2 Gas7 Glcci1 Gm10146 Gm13323 Gm16464 GM9864
Golgb1 Gpr25 Gpr55 Gria3 Herc1 Herc2 Herpud1 Hivep3 Hmgcr Hnrnph1 Hnrnpr Cpd Hs3st3b1 Hsd17b7 Huwe1 Hyou1 Ighg2c Ighj2 Ighj3 Ighj4 Iglc3 Iglv3 Il6st Inpp5d Insig1
Irak1 Irf2bp2 Itgb3 Itsn1 Ivns1abp Jun Kdr Kmt2a Kmt2c Kmt2d Ldlr Lig3 Lmbrd2 Lpin1 Lrrk2 Lss Lyst Macf1 Man1a2 Man2a2 Map4k5 Mbtd1 Mdc1 Mdn1 Mef2d
Mga Mideas Mlec Mnt Msmo1 Mtcl2 Mtdh Mtss1 Myb Mycl Mysm1 N4bp2 Nav2 Ncoa1 Ndst1 Nfatc2ip Nipbl Npat Nsd1 Or2m12 Pacsin1 Papss1 Pde4dip Pde7b Pdp2
Pdpk1 Plbd1 Plekhm3 Pnisr Pnn Pogk Ppm1h Prpf4b Ptk2 Ptprc Ptpre Ptprf Pus3 Pxylp1 Qtrt2 Rai1 Ralgps2 Rasal2 Rbm33 Rev1 Rev3l Rfx7 Rmp64 Rpgrip1 Rps6kb1
Rsrp1 Runx2 Sash3 Sc5d Scaf4 Cd36 Scd2 Sec16a Sema6d Sh2b1 Sh3pxd2a Shroom3 Slc20a1 Slc38a2 Slc39a10 Slc39a14 Slco4a1 Smarcc2 Snx18 Soat1 Son Sorl1 Sp1 Sqle Srcap
Srl Srr St8sia6 Stard4 Stk10 Taf1 Tanc2 Tbc1d24 Tbc1d2b Tet3 Tgfbr1 Tgfbr2 Ticam2 Tlr12 Tmem181b-ps Tpcn1 Trim44 Tspyl2 Tsr1 Tubgcp5 Tulp4 Ube4a Ubn2 Ubr3 Usp16
Usp36 Usp48 Utp20 Vash1 Vasn Vegfa Vps13b Xkrx Xpot Xxylt1 Ylpm1 Zbed6 Zbtb37 Zfp12 Zfp146 Zfp169 Zfp329 Zfp36l2 Zfp445 Zfp84 Zfp871 Zkscan3 Zmiz1 Zscan26 Zxda

Gene set: Facilitates Quantitative Taurine Promoted GSE145546 1
Study: GSE145546
